Organism: Homo sapiens
Source: Enrichr library HDSigDB Human 2021
Set type: gene signatures collected for Huntington's disease research
Resource: https://www.hdinhd.org/

Genes (14):
- ADRA1D (adrenoceptor alpha 1D)
- F13A1 (coagulation factor XIII A chain)
- FHL2 (four and a half LIM domains 2)
- HTR1A (5-hydroxytryptamine receptor 1A)
- KCNV1 (potassium voltage-gated channel modifier subfamily V member 1)
- MME (membrane metalloendopeptidase)
- NEUROD2 (neuronal differentiation 2)
- OTP (orthopedia homeobox)
- PKD2L1 (polycystin 2 like 1, transient receptor potential cation channel)
- RGS8 (regulator of G protein signaling 8)
- SLC6A4 (solute carrier family 6 member 4)
- TAFA1 (TAFA chemokine like family member 1)
- TPH2 (tryptophan hydroxylase 2)
- XDH (xanthine dehydrogenase)

Set: Markers Of Pontine Reticular Formation In Pontine Tegmentum PMID22996553
Study: PMID:22996553
